Gene list: Hydroxyfasudil_CHP-212
Species: Homo sapiens
Database: Harmonizome dataset Tahoe Therapeutics Tahoe 100M Perturbation Atlas
Description: Hydroxyfasudil perturbation in CHP-212 cell line (Tahoe Therapeutics)
Set type: drug perturbation
Association: gene-drug perturbation associations by differential expression of gene following drug perturbation
Measurement: gene expression by RNA-seq

Increased expression (100):
- LSAMP (limbic system associated membrane protein)
- HSP90AA1 (heat shock protein 90 alpha family class A member 1)
- HSP90AB1 (heat shock protein 90 alpha family class B member 1)
- FMN1 (formin 1)
- BPTF (bromodomain PHD finger transcription factor)
- EXT1 (exostosin glycosyltransferase 1)
- PRKCA (protein kinase C alpha)
- ZSWIM6 (zinc finger SWIM-type containing 6)
- VCL (vinculin)
- ZBTB20 (zinc finger and BTB domain containing 20)
- NALF1 (NALCN channel auxiliary factor 1)
- RPL23 (ribosomal protein L23)
- KCNMA1 (potassium calcium-activated channel subfamily M alpha 1)
- TRIO (trio Rho guanine nucleotide exchange factor)
- PLAT (plasminogen activator, tissue type)
- CPED1 (cadherin like and PC-esterase domain containing 1)
- ACTG1 (actin gamma 1)
- LUC7L3 (LUC7 like 3 pre-mRNA splicing factor)
- GBE1 (1,4-alpha-glucan branching enzyme 1)
- SYT1 (synaptotagmin 1)
- SEPTIN9 (septin 9)
- PTPRK (protein tyrosine phosphatase receptor type K)
- PRRC2C (proline rich coiled-coil 2C)
- SRRM2 (serine/arginine repetitive matrix 2)
- PTPRD (protein tyrosine phosphatase receptor type D)
- GAPDH (glyceraldehyde-3-phosphate dehydrogenase)
- DST (dystonin)
- ANTXR1 (ANTXR cell adhesion molecule 1)
- EIF1 (eukaryotic translation initiation factor 1)
- NREP (neuronal regeneration related protein)
- SLIT2 (slit guidance ligand 2)
- LPP (LIM domain containing preferred translocation partner in lipoma)
- CENPF (centromere protein F)
- TPR (translocated promoter region, nuclear basket protein)
- RPS8 (ribosomal protein S8)
- HSP90B1 (heat shock protein 90 beta family member 1)
- AKAP12 (A-kinase anchoring protein 12)
- PCDH9 (protocadherin 9)
- NRG1 (neuregulin 1)
- MSI2 (musashi RNA binding protein 2)
- RAD51B (RAD51 paralog B)
- DPH6 (diphthamine biosynthesis 6)
- RPL37A (ribosomal protein L37a)
- HSPA8 (heat shock protein family A (Hsp70) member 8)
- SLC6A6 (solute carrier family 6 member 6)
- AEBP2 (AE binding protein 2)
- ATXN1 (ataxin 1)
- SLC39A11 (solute carrier family 39 member 11)
- TIMP3 (TIMP metallopeptidase inhibitor 3)
- MAML2 (mastermind like transcriptional coactivator 2)
- EGR1 (early growth response 1)
- RPS3 (ribosomal protein S3)
- PABPC1 (poly(A) binding protein cytoplasmic 1)
- SMAD3 (SMAD family member 3)
- RPS12 (ribosomal protein S12)
- BMPR2 (bone morphogenetic protein receptor type 2)
- INTS6 (integrator complex subunit 6)
- N4BP2L2 (NEDD4 binding protein 2 like 2)
- ATXN10 (ataxin 10)
- RPS6 (ribosomal protein S6)
- VIM (vimentin)
- GSE1 (Gse1 coiled-coil protein)
- DDX1 (DEAD-box helicase 1)
- SET (SET nuclear proto-oncogene)
- ADGRB3 (adhesion G protein-coupled receptor B3)
- TLE4 (TLE family member 4, transcriptional corepressor)
- NPAS2 (neuronal PAS domain protein 2)
- ATM (ATM serine/threonine kinase)
- BCAS3 (BCAS3 microtubule associated cell migration factor)
- SMARCC1 (SWI/SNF related BAF chromatin remodeling complex subunit C1)
- ATRX (ATRX chromatin remodeler)
- ZNF804A (zinc finger protein 804A)
- CADM2 (cell adhesion molecule 2)
- TCF7L2 (transcription factor 7 like 2)
- CALD1 (caldesmon 1)
- DNAJC5 (DnaJ heat shock protein family (Hsp40) member C5)
- RPL7 (ribosomal protein L7)
- SMYD3 (SET and MYND domain containing 3)
- RPL18 (ribosomal protein L18)
- TPT1 (tumor protein, translationally-controlled 1)
- PACS1 (phosphofurin acidic cluster sorting protein 1)
- ERC1 (ELKS/RAB6-interacting/CAST family member 1)
- IL1RAPL1 (interleukin 1 receptor accessory protein like 1)
- FN1 (fibronectin 1)
- AGAP1 (ArfGAP with GTPase domain, ankyrin repeat and PH domain 1)
- ST6GALNAC3 (ST6 N-acetylgalactosaminide alpha-2,6-sialyltransferase 3)
- NAV2 (neuron navigator 2)
- SLITRK6 (SLIT and NTRK like family member 6)
- SOX4 (SRY-box transcription factor 4)
- ENO1 (enolase 1)
- TAS2R14 (taste 2 receptor member 14)
- GOLGB1 (golgin B1)
- PITPNC1 (phosphatidylinositol transfer protein cytoplasmic 1)
- MAPK10 (mitogen-activated protein kinase 10)
- TMTC2 (transmembrane O-mannosyltransferase targeting cadherins 2)
- RPS15 (ribosomal protein S15)
- RPL31 (ribosomal protein L31)
- RPL19 (ribosomal protein L19)
- FAM107B (family with sequence similarity 107 member B)
- GPC5 (glypican 5)

Decreased expression (100):
IGF2 NPEPPS HIF1A HELZ MARCHF6 MEIS2 RAB6A WDR45B AKT3 MDM2 KDM3A USP3 TMEM123 HSPA5 NFAT5 RBPJ FNBP1 DENND4C TFG PPM1D NRP1 MAP1B GARS1 HILPDA AOPEP
LSM14A PIK3C2A QKI KMT2E PUM2 FBXL20 HDAC2 MXI1 SH3BP5 NUP58 RAB2A ANXA2 REV3L CADM1 ARID4B SRP54 CUL3 MYO6 GNA13 SMG1 RAB5A RAD23B HBP1 RTN4 PCBP2
MARK3 KLHL24 SPAG9 GAPVD1 RSRC1 RPL38 PRKAR1A MAP2K4 RNMT MLLT3 YWHAZ TRIM33 TMEM87A C1orf21 KPNB1 PHLDA1 MEF2A CTDSPL2 CANX CALR SUCO VAPA ERRFI1 TANC1 AKAP10
RPS24 EPRS1 FUBP3 CD55 NUP160 LMAN1 WTAP S100A10 TCOF1 TRAM1 LRRFIP2 MAP4K5 PRPF40A PPP1CB NR1D2 UBAP2L PPP1R15B DIP2B SNX1 MMAB GATAD2B ZNF33A FAM133B USP9X ZNF451
